CPC012 ASC 24H-km00799-10.0
Homo sapiens, Enrichr library LINCS L1000 Chem Pert

Set type: genes differentially expressed after treatment with a drug or compound
Resource: https://clue.io/

Up-regulated or higher (36):
AAGAB, AKIRIN2-AS1, AKR1A1, ARHGAP11A, ATP6V0E1, BAIAP2, BFSP1, BLVRB, CACTIN, CAPG, CD47, CLCNKB, CRB1, DERA, DKK3, DNAJA2, ENDOU, GSTZ1, GTF3A, IGF1R, ITIH4, KIF15, NPAS2, NPAT, NPC1,
PMAIP1, RBMS1, REEP4, RLBP1, SIGLEC8, SMAD3, SPICE1, SYNRG, TCP10L, TSKU, WIPF2

Down-regulated or lower (34):
ABCG1, ALDH18A1, ALDH9A1, ALDOA, AP3S2, ATF4, BEX4, CDC27, CLDN7, CLEC1B, CLOCK, CPS1, CSTF1, DHRS2, DLEC1, EDNRB, ESS2, IL6ST, INTS15, IRF5, JMJD7, OR10J1, PLEKHH3, POLD4, POLE2,
PPIG, PYGL, RETREG2, SMARCA4, STAT5B, TANC2, TMCO1, TMEM109, TSEN2
